Set: CPC006 VCAP 6H-BRD-K53414658-10.0
Species: Homo sapiens
Database: Enrichr library LINCS L1000 Chem Pert
Set type: genes differentially expressed after treatment with a drug or compound
Resource: https://clue.io/

Up-regulated or higher (67):
- FN1 (fibronectin 1)
- COPS7B (COP9 signalosome subunit 7B)
- DIAPH1 (diaphanous related formin 1)
- C5 (complement C5)
- MVB12B (multivesicular body subunit 12B)
- AKT1 (AKT serine/threonine kinase 1)
- AKR1C3 (aldo-keto reductase family 1 member C3)
- ARID5A (AT-rich interaction domain 5A)
- BTF3P11 (basic transcription factor 3 pseudogene 11)
- NRF1 (nuclear respiratory factor 1)
- ARID4B (AT-rich interaction domain 4B)
- JUN (Jun proto-oncogene, AP-1 transcription factor subunit)
- ZXDB (zinc finger X-linked duplicated B)
- CLTA (clathrin light chain A)
- SOX11 (SRY-box transcription factor 11)
- EPS15 (epidermal growth factor receptor pathway substrate 15)
- FAM234B (family with sequence similarity 234 member B)
- NOTCH1 (notch receptor 1)
- NPHP4 (nephrocystin 4)
- CDC14B (cell division cycle 14B)
- RRP8 (ribosomal RNA processing 8)
- XBP1 (X-box binding protein 1)
- ARHGAP33 (Rho GTPase activating protein 33)
- ATP2A3 (ATPase sarcoplasmic/endoplasmic reticulum Ca2+ transporting 3)
- PPARG (peroxisome proliferator activated receptor gamma)
- ABL1 (ABL proto-oncogene 1, non-receptor tyrosine kinase)
- ADH5 (alcohol dehydrogenase 5 (class III), chi polypeptide)
- NPEPL1 (aminopeptidase like 1)
- ABI2 (abl interactor 2)
- REEP4 (receptor accessory protein 4)
- PAK4 (p21 (RAC1) activated kinase 4)
- ZXDC (ZXD family zinc finger C)
- SKIC2 (SKI2 subunit of superkiller complex)
- ATP6V1E1 (ATPase H+ transporting V1 subunit E1)
- AURKA (aurora kinase A)
- ASRGL1 (asparaginase and isoaspartyl peptidase 1)
- CBLL1 (Cbl proto-oncogene like 1)
- CBFA2T2 (CBFA2/RUNX1 partner transcriptional co-repressor 2)
- INVS (inversin)
- CDKN2D (cyclin dependent kinase inhibitor 2D)
- CFAP45 (cilia and flagella associated protein 45)
- SLC27A3 (solute carrier family 27 member 3)
- NAXD (NAD(P)HX dehydratase)
- GTF2H2B (general transcription factor IIH subunit 2B (pseudogene))
- NR3C1 (nuclear receptor subfamily 3 group C member 1)
- AGO2 (argonaute RISC catalytic component 2)
- POU3F2 (POU class 3 homeobox 2)
- CMAS (cytidine monophosphate N-acetylneuraminic acid synthetase)
- GRID2 (glutamate ionotropic receptor delta type subunit 2)
- GABBR2 (gamma-aminobutyric acid type B receptor subunit 2)
- CIZ1 (CDKN1A interacting zinc finger protein 1)
- SLC29A1 (solute carrier family 29 member 1 (Augustine blood group))
- COL8A2 (collagen type VIII alpha 2 chain)
- HDC (histidine decarboxylase)
- DSG2 (desmoglein 2)
- CLPX (caseinolytic mitochondrial matrix peptidase chaperone subunit X)
- TRIM13 (tripartite motif containing 13)
- BMP3 (bone morphogenetic protein 3)
- RNF34 (ring finger protein 34)
- HBB (hemoglobin subunit beta)
- ATXN1 (ataxin 1)
- RBM15B (RNA binding motif protein 15B)
- KLC2 (kinesin light chain 2)
- DYNC2LI1 (dynein cytoplasmic 2 light intermediate chain 1)
- C2CD5 (C2 calcium dependent domain containing 5)
- ARL6IP4 (ARF like GTPase 6 interacting protein 4)
- TNFRSF25 (TNF receptor superfamily member 25)

Down-regulated or lower (10):
ATP8B4, DHRS2, BBIP1, SMC3, GSK3A, ACSBG1, ARHGAP25, KLHL21, GRB10, ITIH4
